Organism: Homo sapiens
Source: Harmonizome dataset NIBR DRUG-seq U2OS MoA Box Gene Expression Profiles
Set type: drug perturbation
Association: gene-drug perturbation associations by differential expression of gene following drug perturbation
Measurement: gene expression by RNA-seq

Decreased expression (1):
SERPINE2

Gene set: OA-10-AB96_10uM
Dose=10uM, (2S)-4-methyl-2-[[4-phenyl-2-(sulfanylmethyl)butanoyl]amino]pentanamide, Collagenase Inhibitors targeting MMP11, MMP14, MMP15, MMP16, MMP17, MMP19, MMP23A, MMP20, MMP27, MMP28, MMP21 (Novartis, 146680956)
Link: https://pubchem.ncbi.nlm.nih.gov/compound/146680956
